Set: PDPK1 CPC009 A549 24H:BRD-K02637541-001-12-3:10
Species: Homo sapiens
Database: KEA3, L1000FWD kinase drug targets library
Content: genes that change under drugs that target the kinase (L1000)

Genes (449):
A2M, ABCA8, ABCB1, ABL1, ABLIM1, ACAT2, ACD, ACKR1, ACOT13, ACOT9, ACTN1, ADH1B, AFF1, AGRN, AIM2, AKR1C3, AKR7A2, ALDH1A3, ALDH2, ALDOC, AMFR, ANK3, ANKRD10, AOC3, AP1S1,
APLP1, APOD, APOLD1, APRT, AQP1, ARF3, ARMCX1, ASNS, ATG3, ATP1A2, ATP5MC3, ATP5PD, ATP6V0E2, ATP9A, BASP1, BAX, BEX1, BID, BMP2, BPGM, BST1, C4BPA, CA12, CA2, CADM1,
CALB1, CALCA, CAMK2N1, CAPZB, CASP1, CASP10, CASP2, CAST, CAV1, CAV2, CAVIN3, CBR3, CCDC92, CCL18, CCNB1, CCND1, CD1E, CD38, CD4, CD44, CD74, CDC25B, CDC42, CDCP1, CEACAM6,
CELF2, CEMIP, CFD, CFH, CHI3L1, CHMP4A, CHRDL1, CHST1, CHST11, CHST15, CIAO2B, CISH, CITED2, CKLF, CKS2, CLIC2, CLU, CMPK1, CNOT4, COL16A1, COL18A1, COL6A2, COL6A3, COLEC12, COMP,
COQ8A, CORO1A, COX11, COX4I1, COX5B, COX6B1, COX7B, COX7C, CRIP2, CSPG4, CSRP1, CXCL12, CXCL13, CXCL14, CXCL8, CYCS, CYP1B1, CYP51A1, DAD1, DDX3Y, DLC1, DLD, DNAJA3, DNAJB1, DNAJC10,
DNTT, DPH5, DUSP22, DYNC1LI2, DYRK3, EBNA1BP2, EFEMP1, EFHD2, EFNB3, EGR2, EIF1AX, EIF1AY, EIF5A, ELP1, EMC3, EMP1, ENC1, ENDOG, EPCAM, EPHB2, EREG, ETV1, EXOSC8, FABP6, FAM13A,
FAS, FBXL5, FGFR1, FGFR4, FMO2, FOLR1, FOXF1, FRY, FRZB, FSD1, FUT8, FZD7, G0S2, GABRP, GALNT14, GALNT3, GBP2, GGH, GJA1, GLUL, GNAL, GNAS, GNG11, GPER1, GPM6B,
GPNMB, GPR87, GPX3, GRN, GSAP, H2BC8, HACD1, HACD3, HADHA, HAS2, HEBP1, HERC5, HLA-B, HLA-DPA1, HLA-F, HMG20B, HOXB2, HP, HS3ST1, HSPA2, HSPA6, HTRA1, IARS2, ID4, IDO1,
IFI16, IFI27, IFRD1, IGF1R, IGFBP2, IGFBP5, IGFBP6, IGKV1-5, IGL, IKZF1, IL1R1, IL32, INHBA, ITGA2B, IVNS1ABP, JAG1, JUND, KDM5D, KMO, KPNA2, KRT15, KRT18, KRT19, KRT23, KRT7,
KYNU, LAIR1, LAMC2, LAPTM4B, LAPTM5, LBP, LDOC1, LEPROTL1, LGALS1, LMNA, LONP1, LPL, LRPPRC, LSM5, LTF, LY6H, MAF, MAP3K4, MAP7, MARCHF8, MBP, MCF2L, MCOLN1, MET, MGLL,
MICAL2, MKNK1, MME, MMP11, MN1, MPO, MRPL13, MRPS16, MRPS33, MRPS35, MUC16, MYB, MYH11, MZB1, NAA15, NAMPT, NCK1, NDUFB1, NEAT1, NEDD4L, NET1, NINJ2, NLGN4X, NQO1, NQO2,
NR3C1, NSDHL, NTRK2, OLFML2A, OSBPL1A, OXA1L, PCDH7, PCDH9, PDAP1, PDE4B, PDLIM3, PEG10, PEG3, PERP, PFKFB3, PFN2, PGLS, PHACTR2, PI3, PIK3C2B, PIP, PIP5K1A, PIR, PKIG, PLAC8,
PLAT, PLPP2, PLPP3, PLXNA2, PMAIP1, PMPCB, PNMA2, POLR1D, POLR2E, POLR2G, PON2, PPIF, PPL, PPP1R3C, PRELP, PRMT1, PROM1, PRSS2, PRSS21, PSMB4, PSMB8, PSMD4, PSPH, PTHLH, PTN,
PTPRZ1, PUF60, QKI, QPCT, RAB21, RAC2, RAD21, RAD23B, RAI14, RALA, RALGDS, RAP2A, RASGRP3, RBPJ, RGS1, RGS10, RGS2, RHOBTB3, RNF43, RPA3, RPL26L1, RPP38, S100A10, S100P, SCD,
SCUBE2, SEC61G, SEL1L3, SELENBP1, SELENOP, SERPINA3, SERPINA5, SERPINE2, SFTPA2, SFTPB, SFTPC, SFTPD, SGCE, SGK1, SH3BGRL, SIPA1L1, SLC1A4, SLC24A3, SLC25A13, SLC25A6, SLC2A3, SLC30A5, SLC39A8, SLC43A3, SLC48A1,
SLC5A3, SMARCA2, SMS, SMURF2, SORBS1, SOX9, SPINT2, SPON1, SPRED2, SPRY1, STAG2, STAT5A, STC1, STK26, STUB1, STXBP1, SULT1A1, SUSD6, SYNJ2, SYPL1, TAGLN, TBC1D4, TBC1D8, TCF7L2, TENT5A,
TFDP2, TIMM8B, TLR4, TM4SF1, TNC, TNFRSF21, TNFSF10, TNPO1, TNS1, TOM1L1, TOMM20, TP53TG1, TPBG, TPD52, TPD52L1, TPM4, TRAPPC3, TRIM2, TSPAN13, TSPAN3, TUBA1A, TUBB2A, TUBB4B, TWF1, TXNIP,
TYROBP, UBE2S, UBE3C, UGCG, UPF2, UPP1, UQCR11, UQCRB, UQCRH, USP10, USP6NL, USP9Y, VCL, VLDLR, VNN1, WFDC2, WIF1, YME1L1, YTHDF1, ZDHHC11, ZNF277, ZNF532, ZNF593, ZNHIT1
